Gene set: GSE210580_5_v_7_rag2_mouse
Species: Mus musculus (genes given as human orthologs)
Database: Harmonizome dataset RummaGEO Gene Perturbation Signatures
Description: microglia control pair cerebral cortex rag2 sex male vs oligodendrocyte ko pair cerebral cortex rag2 / sex (RummaGEO, )
Study: GSE210580
Link: https://rummageo.com/term-search?q=GSE210580
Set type: gene perturbation
Association: gene-gene perturbation associations by differential expression of genes across RNA-seq samples from NCBI GEO
Measurement: gene expression by RNA-seq

Increased expression (1303):
KIF5B, IQSEC3, NSD2, EPHB2, PSAT1, GRIN2B, HEPACAM, GPM6B, NLGN1, CC2D2A, GPR62, DGKI, GLCCI1, QDPR, SCRN1, SORBS1, NCAN, BCAS1, NECTIN1, TSHZ2, SEMA3D, MANEAL, MGAT3, ANKIB1, WASF1,
SLC2A13, SYTL2, AGPAT4, FLOT2, PREX2, PNKD, ELOVL6, CFL2, DIP2A, KCNH7, APLP1, GNPTAB, HSPH1, GRIA2, TMEM59L, CKB, DDHD1, ARHGEF9, FAM124A, RUNDC3A, RFX3, FERMT2, PIGQ, MRTFA, GPC1,
ATG9A, APC, BEGAIN, TMEM151A, DDN, PABPC5, TMEM184C, CSMD1, GPR27, NLK, MYO10, CBX5, TAF13, HCN1, CADM4, PXYLP1, INA, LIMCH1, CADPS, CCP110, MAP6D1, TRIM59, FRRS1L, ANAPC2, HABP4,
LYNX1, PRRC2B, FAM171B, GAL3ST1, CIPC, OGDHL, B3GALT5, MMD2, TMOD1, RNF227, DPYSL2, CMTM5, PGM2L1, NKX2-2, OPCML, ADAM11, CHST2, NPTX1, GRIN2A, RGS7, REEP1, ITIH3, GTF3C1, IPO13, DAAM1,
GPRC5B, TMEM98, SNAP91, STXBP1, GJB1, LSAMP, NECAB2, VXN, ARHGAP44, SLC6A17, TMEM132B, SVIP, PCP4, USP46, BTBD8, JAM3, DDX25, NALF1, NAV1, CERS2, NMNAT2, HAP1, SYNM, AGAP1, ATRNL1,
ITGB4, ERMN, CACNA2D3, RGS7BP, MEGF10, GNG13, GRM5, RTN3, ATP1B1, ACSL6, PRRT1, FKBP1A, NEBL, FADS1, HSPA12A, TUBA1A, PALM2AKAP2, ANKRD28, ZNF664, PIK3C2B, MTCL3, NCKAP1, CDC37L1, NFIB, DUSP15,
YWHAQ, CEP97, SYNE1, TANC1, SETD7, KNDC1, LRP1B, DGKB, CYP51A1, GNB4, CDC42EP1, MAST3, TSHB, FBXO21, TOB1, SQLE, RIMS3, LMTK2, MNS1, LIMS2, R3HDM1, PSIP1, EHBP1, C11orf87, GRIK3,
SATB1, AP3S2, NDRG3, PEX5L, SH3GLB2, TMEM144, KIAA1614, DTNA, GJC3, ENPP4, GSN, S1PR5, FAM184A, MMD, DLL1, VLDLR, HAPLN2, TCP11L1, CALB2, GATM, NLGN3, MAP9, ERBB4, DLGAP1, OXSR1,
MBNL2, NPY2R, DLGAP3, TRNP1, NDRG1, MOBP, MPRIP, NUDT3, PLPP6, ZMAT3, ELAVL3, TRO, KCNJ9, NRCAM, COX8A, KATNAL1, NELL2, SHANK3, RUSC2, FNBP1, FMN2, GPR26, SLC48A1, CADM2, MAPT,
OPA1, LANCL1, KCNIP3, NIPA1, FMNL2, CELSR2, TULP4, PINK1, ST6GALNAC3, CPOX, LINGO1, SLC35F1, NPDC1, PHLDB1, TRIB2, CBX3, SOX10, SEPTIN3, HDGFL3, PRR35, LYPD1, RYR2, STMN1, B3GAT1, ZDHHC15,
PIGZ, NBAS, LRCH2, DRP2, GAP43, CBX6, ITPR1, CLIP3, STRBP, NCDN, TOX3, LAMC1, SLCO3A1, RNF144A, KCNA6, SEPTIN4, MAP3K10, SLC20A2, SLC35F3, MAGEB16, NRBP2, CTNND2, KCNAB2, PRKCZ, RASAL1,
STAC2, EML2, POU3F3, ENPP2, AK3, MYO1D, NECTIN3, HSPA4L, FBXO41, CAMTA1, BTBD3, DAAM2, LRRN2, PCYT1B, TTLL10, APBB1, SAMD12, GPR158, EML5, XYLT1, FAT1, PCDHGA11, LARP6, NACC2, GJC2,
JCAD, PTPRD, SPOCK2, RGS17, EPHB1, BCHE, TENM2, TMEM245, SHTN1, CYP46A1, PCDH11X, AMER2, MMP16, THRA, PEA15, OTUD7B, MEIS2, SHISA4, ST8SIA1, C10orf90, CDC42BPA, CNTN1, ADAP1, PCDHGC5, DIRAS1,
CALM3, SETBP1, SESN3, GAS7, KIF1C, METRN, ABCA2, PKP4, BNIP3, SLC4A8, BARX2, RASGEF1A, FIS1, PLEKHA1, ADD3, TRAK2, FASN, FGF1, PFKM, RTN4, PTN, TM7SF3, CAMK2N1, ZCCHC18, STXBP6,
RORB, CDH2, EPDR1, AIF1L, ARHGEF26, NTRK2, S100A16, SHROOM2, HR, SLC1A2, TMEM255A, CSRNP3, UBQLN2, DUSP19, EXOC6B, SUSD4, CAMK2B, OSBPL6, EPAS1, PANX2, CDK5R2, WASF3, TNK2, MYO6, TMTC1,
ACOT7, KIF1B, DBNDD2, NAP1L3, FAT4, DHCR24, PAK5, TNIK, EPB41L4B, PRRG1, KCNC3, TEX2, KLC2, CSMD2, KCTD17, ASPNAT, RCAN2, ITFG1, TMEFF2, OPALIN, ARHGAP32, HECTD4, SLC4A10, SRGAP1, ETV1,
CLDN14, RAB3C, CNKSR2, ANTXR1, ZC2HC1A, TSPOAP1, PPP2R5B, SCN3B, GABBR1, SLC12A2, LRRTM4, MBOAT2, PLPP3, NFIX, TPPP3, GALNT5, PITPNM3, ARHGEF28, RTL6, ADGRL1, CPM, KALRN, MEIOSIN, TUB, SEC11C,
SORCS1, CARHSP1, PTPDC1, RHOBTB3, ARFGEF3, PTPRF, ATCAY, NFE2L3, SLC22A17, DAB2IP, DLG1, ATRN, GABBR2, SLPI, MAP4, CLMN, LRRC4C, NINJ2, NETO1, FGFR2, TLCD3A, KCNA1, TSPAN7, ASTN1, TTC9B,
DDR1, CASKIN1, ALDOC, NOVA2, TTC9, PTGDS, ATP2B2, COL16A1, LRRC8B, GDAP1, SLC6A8, SORT1, MYCBP2, MAP2, FAM234B, DYNLL2, KIAA0408, RNF208, FLRT1, FSD1L, ZNF106, PTPRT, AP3B2, NFIA, INSIG1,
TYRO3, THOC5, TFDP2, MFSD2A, MYCN, DMWD, EFR3B, PTPRK, TLCD4, POU3F1, RAB36, PHLPP1, ATP1A3, LAPTM4B, ASPHD2, UBE2E2, ROBO1, NRXN2, PVALB, FAXC, ATP8A1, PNMA8C, CLCN3, ST6GAL2, DENND5B,
RAB6A, GRB14, ABLIM2, MYO5A, SLC8A3, ATP2B4, UNC13C, FKTN, MPDZ, ALDH5A1, ATP9A, ADCYAP1R1, ARL2BP, SHISA9, TSPAN5, OLIG1, IGSF11, ENPP6, CTXN1, ADAMTSL1, PLEKHH1, NEFM, SEMA5A, NKAIN2, CCDC88A,
LANCL2, LRRN1, TCF7L2, NEGR1, ATP11A, HMGCS1, PCOLCE2, PRR36, GPR37L1, PFN2, LGI3, SLC25A23, ERBB3, SNPH, FADS6, STAM, GNG3, ADAM23, MORN4, SPTBN2, GAMT, CXXC4, NGFR, MAPRE3, KCNQ3,
CCSER2, PRXL2A, TMEFF1, UNC79, FBXO7, SHANK1, RNF141, FZD3, PCDH17, ENHO, COX6A1, ITGB8, SMARCC2, GRIK2, NUDT4, ACO2, CDKL5, PCBP4, TMCC2, ANKS1B, KCNT2, SECISBP2L, HID1, ADAMTS20, CLU,
AGRN, KLHL4, CLDN11, FYN, GNAI1, UNC5B, ACSL3, PTPN4, EPS15, XKR4, ARHGEF12, BNIP3L, SLC7A14, FRMD5, JOSD2, MYH7B, TIMP4, CPE, WIPI1, CNIH3, RAB30, SNED1, YJEFN3, OMG, ZFP91,
STK39, PDE1C, ARSG, TMEM278, ANLN, ANKRD63, PRKACB, JMY, TIMP3, INPP5J, DIXDC1, PCDH10, CELF4, SOWAHA, HHIP, ARAP2, LMTK1, GNG7, SLC24A2, CPLX1, CDH10, EHD3, SYT11, NKX6-2, FA2H,
PTK2, AHCYL1, SBF1, APP, EPN2, AGGF1, SELENOM, TTC3, TCEAL3, SACS, AKTIP, KCNMA1, CPEB1, CERS4, ELFN2, AGAP2, CEP170B, BRSK2, PRR18, SPOCK1, MAP1B, SC5D, STMN2, ADAM22, NME5,
ABI2, IL33, SNX6, SERPINI1, DDAH1, ARL2, SIRT2, PLEKHG1, HS3ST2, BPNT2, SOX2, PURB, TRHDE, UGT8, MEGF9, AMPH, VCAN, KLHL2, EPHX4, TCF20, GRID2, JPH1, PJA2, ASIC1, KCTD13,
ITGBL1, DPP6, MAP6, SV2A, MAPK8IP3, SOX21, LRRC1, KIF5A, AUTS2, SLC6A9, PCDH15, OLFML1, PLCB1, KIF3A, ZNF488, DUSP10, HOPX, CA2, DBN1, CIT, GABRA3, SPTBN1, NTRK3, TNFAIP6, USP30,
SEPTIN5, ZNF704, LRRC7, TENM3, ENDOD1, NPTXR, ARHGAP20, PLP1, CHRNA4, ASTN2, SLC8A1, PTPN5, MTCL1, SOX5, TMEM178B, OSBPL1A, IL17D, ST8SIA3, R3HDM4, ARHGAP21, CSPG5, DACT3, NDRG2, SPARCL1, SLC44A1,
LAMA2, ZNF365, GLRB, OLIG2, CENPB, MAP7D2, BACE1, ASPA, KIAA0930, FAM81A, TMEM229A, LDLRAD3, ANKRD12, CILK1, ZNF354C, PGP, BPGM, SLC1A4, PALM, SEZ6L, BCAN, AFF2, GABRG2, IDI1, PPM1E,
RBFOX2, ADAMTS4, SLC1A1, ACACA, BAALC, BCAR1, SNRPN, IGDCC4, ENAH, ARMCX4, MCF2L, ZDHHC2, CALD1, CHD3, TRPC1, EFNB3, C21orf91, SLC22A23, SCCPDH, SRGAP3, ZNF521, SLC17A7, COBL, HIPK2, SEMA7A,
APLN, TTBK2, TLE5, SMIM10L1, PPFIA2, RIMBP2, BRSK1, C2orf69, NF1, ARPP21, RASAL2, LMO7, H6PD, CDR2L, TSPAN3, KLF9, ALCAM, KIF1C-AS1, ZNF536, ANK3, EPB41L3, ABLIM3, DZIP1, CNTN2, PPM1K,
NSMF, TCAF1, MFAP3L, FBXL16, KCNT1, CDK16, ADGRB2, AKAP6, RTKN, CORO2B, OLFM1, MTSS2, STOX2, IQSEC1, NYAP2, C1orf198, KCNC1, INKA2, MCAM, ABHD2, RUNX1T1, FAM107A, ADGRB1, PROB1, HIPK4,
NDUFB9, TPST1, EPHA4, FEZ1, PCDH7, GABRA5, GRIA4, SEZ6, CLSTN1, RABGAP1L, SEPTIN7, PHLDA3, PLXNA2, NCS1, GID4, ANK2, SEZ6L2, KRT12, SNTG1, CAVIN4, AGTPBP1, PROX1, BSN, PLXNB1, KLHL23,
FUT9, EID1, NCAM1, POGK, PLCL1, MYRF, DUSP26, TPRN, KIFC2, TTYH1, EML1, TNR, HLF, KIF5C, ZDHHC17, GNG11, SIK3, KAZN, SCN3A, PSD2, RAB6B, DMD, CHD5, YPEL2, SCN8A,
FNDC4, KIF3C, COBLL1, DNM1, JAKMIP2, NEXMIF, ABCA5, TMTC2, SCG3, SMIM13, KCNQ2, HECW2, CD47, RAPGEF4, CYFIP2, ANO4, NEO1, CNP, NNAT, CYP19A1, CACNA2D1, MICAL3, MAGI2, PRICKLE2, SRRM4,
SEMA6D, GPM6A, HSD17B7, ZER1, RGMA, LUZP2, GNAO1, GABRB3, PRTG, TASP1, TMEM106B, COX6C, PAK1, DRC8, SCN2A, WNK3, ADCY1, PCDH1, ELOVL5, NALCN, JPH4, EVI5L, PCSK2, PDE8A, NRG3,
PHACTR3, FSTL5, RNF13, DENND5A, DOK6, HECW1, DENND11, ASXL3, CNTN3, VWA5B2, ANKH, PPP1R16B, SERINC5, REEP5, NEDD4L, NKAIN1, SORL1, PTPRS, VAMP2, TTYH2, PPP2R3A, SLC44A5, WSCD1, KANK1, BMERB1,
KAT2B, MAGEE1, DBI, MAP7, STARD13, SULF2, CPLX2, C1orf21, ARHGEF4, RGS4, HS3ST1, CHGB, SLAIN1, APLP2, PPP1R14A, GPHN, NCKAP5, FAM163B, AHI1, DCLK1, P3H4, KCNQ5, FBXO2, HTRA1, ARHGAP33,
CUEDC1, NCAM2, NHSL3, MAPK4, BFSP2, SMIM45, LPAR1, ADO, KCNB1, PKIA, TMEM276, ME1, SMCO3, FRYL, NRXN1, GRB10, FAM131B, KSR2, CADM3, IGSF9B, MAPK9, LONRF2, CAMK2A, CCDC92B, PAQR8,
B4GALT2, CACNB3, DNAJC18, FOLH1, CCNJL, TNNI1, GPR88, STMN4, ZFHX4, MYT1L, TECPR2, PCDH9, LLGL1, AKAP11, KLF13, PLPPR5, PDLIM2, CHCHD10, CRYAB, PCSK1N, SS18L2, TSPAN2, ANKRD40, LIMK2, NTM,
ATP6V0E2, NFASC, ERC2, ATP1B2, RAB15, FAIM2, ARHGAP26, KIF1A, PRKD1, CACNG4, DESI1, TRH, NKD1, PPFIA3, EFHD1, ZBTB20, MAP2K7, HNRNPH3, GOLM2, GOLGA7, LRRC4, DOCK5, PSD3, RCBTB1, JPH3,
ATP10B, KIF21A, PI4KA, PLXNB3, PLLP, SEPTIN8, CAPN5, PKD2L1, KCNA2, PLPP4, PLAAT3, ZCCHC24, NIM1K, SLC4A4, SRCIN1, B3GALT1, GRIA3, BCL2L2, CASTOR2, ARHGEF10, PRKCQ, CLASP2, ASRGL1, SPATA31F3, SESTD1,
SST, SH3D19, TECR, ARHGAP23, PACS2, ADD2, SLITRK2, STX1B, TMEM254, FTH1, KIRREL3, REPS2, EFCAB14, ERMP1, RAD21, SPOCK3, AFDN, ST18, RAB23, PHACTR1, CTTNBP2, SSPN, KLC1, MBLAC2, CSRP1,
APOD, DSCAML1, NCALD, TTC7B, CPNE6, MYRIP, NICOL1, PIK3R3, ENPP5, ELAPOR2, TP53INP2, GAB1, RNF157, CACNG7, RIMS2, NAP1L2, EDIL3, CHDH, SELENOW, BICD1, MAPK8IP1, RBL2, GPR37, THY1, KIF13B,
CDH19, IL1RAP, SIAH3, LRRTM2, NACAD, IDS, DNAAF9, SYNGAP1, TRIM2, DCC, GPR137C, NPAS3, MICAL2, PHYHIPL, CDK19, SPRN, SEC14L5, DIO2, GNG12, SYTL5, FBXO32, S100B, FAM13C, INPP5F, SLC41A2,
TAF9B, RASL11B, DYNC2H1, DOCK9, SLITRK1, DNM3, PCLO, DIRAS2, KIAA1549, KCNJ10, RLBP1, DOCK1, AKT3, TGFB3, GPT2, GRIN1, MOG, DNAJC6, CACNB4, ETNK1, MLIP, GFOD1, SYNPO, GRM3, PPP2R2C,
DNAL1, APBA2, INSC, EEF1A2, MAG, NRSN1, HCN2, FBXW7, SERTM1, TMEM255B, EPHA5, TRANK1, TMEM125, NBEA, SFXN5, FRMPD4, EPB41L1, MTURN, SHISA7, NEFL, DPY19L1, TXNDC16, ADCY5, MDGA2, QKI,
DLGAP2, PGAP4, STRN, SYN2, INF2, EFS, USP54, CUX2, USP48, FHL1, NLGN2, RHOU, PLCB4, SAMD4A, WNK2, ADORA1, MARCHF8, SRR, ARPC1A, MPP2, SORBS3, RAB11FIP4, STUM, RPH3A, ADGRL3,
GFRA1, FAM168A, FOXG1, PDE1A, CCDC24, CKAP5, TOM1L2, PAK3, MAST4, GABRB1, SH3GL2, UNC5C, PHF24, RIMS1, PRICKLE1, SH3BP4, RND2, SLC25A27, PLEKHA5, PTPRZ1, PURA, SLC8A2, MFSD6, PLEKHB1, PRRG3,
MGAT5B, KIFAP3, SEMA6A, RASGRF1, SOX8, LDB3, ABAT, MAP1A, NEDD4, KCNJ3, LRRC4B, THSD7A, LURAP1, UNC80, TUBB4A, CACNA1E, NUDT14, SLC25A4, ELOVL7, ARNT2, DYNC1LI2, KCTD4, TTLL7, PTPN11, DISP2,
HPCAL4, MAGED1, NAP1L5, ARMCX1, TBC1D9B, RNF220, HEG1, DAB1, PNMA8B, PRNP, SHANK2, PLS1, CREG2, CNN3, ERBIN, TSPYL4, SORBS2, DBX2, DOCK3, TPPP, TMOD2, SHC3, GRAMD1B, LPGAT1, KIAA1549L,
SLC6A1, CTNNA2, CASKIN2

Decreased expression (1076):
ABCA1, ABCA9, ABCB1, ABCC1, ABCC3, ABHD12, ABHD15, ABI3, ABL2, ABRACL, ACBD3, ACOD1, ACOX3, ACP2, ACP5, ACSL5, ACTB, ACTG1, ACTR2, ACTR3, ACVRL1, ADAM15, ADAM17, ADAM28, ADAM30,
ADAM8, ADAP2, ADGRE1, ADGRG1, ADORA3, AFF1, AFF4, AFP, AGPAT2, AHNAK, AIF1, AIM2, AKAP13, AKNA, AKR1A1, ALAS1, ANAPC7, ANGPTL3, ANKRD44, ANXA2, ANXA3, ANXA7, AP3B1, AP3D1, APBB1IP,
APOB, APOBEC1, APOBEC2, APOBR, APRT, ARAP1, ARAP3, ARCN1, ARF4, ARF6, ARHGAP17, ARHGAP22, ARHGAP25, ARHGAP27, ARHGAP30, ARHGAP45, ARHGAP9, ARHGDIA, ARHGDIB, ARHGEF1, ARHGEF40, ARHGEF6, ARIH2, ARL4C, ARL5C,
ARMC3, ARPC1B, ARPC2, ARPC4, ARPC5, ARRB2, ARRDC1, ART3, ASAH1, ASB10, ASB2, ASGR2, ASL, ASPH, ASTL, ATF3, ATF4, ATG16L2, ATP2B1, ATP6V0C, ATP6V1C2, ATP7B, ATP8A2, AVPR2, AZIN1,
B2M, B4GALT1, B4GALT5, BANK1, BASP1, BATF, BATF3, BAZ1A, BCL10, BCL2L11, BCL3, BCL6, BCL6B, BCOR, BIRC2, BLNK, BMP2K, BRD2, BRI3, BRIP1, BTG1, BTG2, BTK, C16orf54, C19orf67,
C1orf162, C1orf54, C1QA, C1QB, C1QC, C3AR1, C5AR1, C5AR2, C6orf132, C9orf72, CACNA1S, CACUL1, CALHM6, CALR, CAMK1, CAP1, CAPN3, CAPZA1, CAPZA2, CAPZB, CARD19, CASP8, CASS4, CASTOR1, CCDC86,
CCDC88B, CCDC93, CCL2, CCL22, CCNL1, CCR7, CCRL2, CD101, CD14, CD164, CD180, CD244, CD276, CD300A, CD33, CD34, CD37, CD38, CD40, CD44, CD52, CD53, CD63, CD68, CD74,
CD79B, CD80, CD83, CD84, CD86, CD9, CDC42, CDCA4, CDKN1A, CEBPA, CEBPB, CEBPG, CEP63, CFAP97D1, CFH, CFLAR, CHAD, CHD1, CHD2, CHST7, CISH, CITED2, CLCF1, CLEC4E, CLEC5A,
CLIC1, CLINT1, CLIP2, CLK1, CLN5, CLN8, CLTC, CMKLR1, CMTM3, CMTM6, CMTM7, CNBP, COPS4, COQ10B, CORO1A, CREG1, CRIP1, CRLF3, CRYBA4, CRYBB1, CSF1, CSF1R, CSF3R, CSRNP1, CST7,
CSTB, CTDP1, CTSA, CTSB, CTSC, CTSD, CTSF, CTSH, CTSS, CTSZ, CTTNBP2NL, CX3CR1, CXCL16, CXCR4, CXCR5, CYB561A3, CYBA, CYFIP1, CYP2R1, CYP4V2, CYREN, CYRIB, CYTH4, DAB2, DAGLB,
DAPP1, DCLRE1C, DDIT3, DDX21, DDX39A, DDX43, DDX5, DDX6, DENND1C, DENND4A, DENND4B, DENR, DEPP1, DGKD, DNAJB13, DOCK11, DOCK2, DOCK8, DOK1, DOK2, DONSON, DOT1L, DTX2, DTX3L, DUSP1,
DUSP2, DUSP5, DYRK2, DYRK4, EBI3, ECSCR, EDEM1, EDN3, EEIG2, EFHD2, EGR1, EGR2, EHBP1L1, EHD1, EHD4, EIF3A, EIF4A1, EIF4G2, EIF5, ELF1, ELF2, ELK3, ELL2, ELMO1, EML4,
EMP3, ENKUR, ENTPD1, EPB41L2, EPHA2, EPSTI1, ERAP1, ERP29, ETF1, ETS1, ETS2, ETV3, EVA1B, EWSR1, EYA4, F11R, F9, FAM13B, FAM167B, FAM174C, FAM24A, FAM50A, FAM91A1, FAS, FBLIM1,
FBRS, FBXO47, FCER1G, FCGR1A, FCGRT, FCRL2, FCRL6, FERMT3, FES, FGD2, FGL2, FGR, FHL3, FHOD1, FILIP1L, FLI1, FLII, FLNA, FNIP1, FNIP2, FOSL1, FOSL2, FSBP, FSCN1, FTL,
FURIN, FUS, FYB1, FZD5, G3BP1, GAB2, GABARAP, GADD45B, GAL3ST4, GARIN4, GAS2L3, GBGT1, GCNT1, GFM2, GIMAP4, GMIP, GMNN, GNA13, GNAI2, GNGT2, GNL3, GNS, GOLM1, GP6, GPR132,
GPR137B, GPR157, GPR15LG, GPR183, GPR84, GPX1, GRAMD1A, GRAP2, GRB2, GRN, GSDMD, GSE1, GTF2IRD2, GUCA1A, GUSB, H2AZ1, H3-3B, HAPSTR1, HAUS4, HAVCR2, HBEGF, HCLS1, HDLBP, HERPUD1, HEXA,
HEXB, HFE, HIF1A, HK2, HK3, HLA-DMA, HLA-DOA, HLA-DOB, HLA-DQA1, HMGA1, HNRNPF, HNRNPH1, HNRNPK, HPGD, HPGDS, HPN, HPS4, HSPA5, HVCN1, ICAM1, ICAM4, ICOS, ICOSLG, ID2, IER5,
IFI35, IFITM5, IFNAR1, IFNAR2, IFNB1, IFNGR2, IFRD1, IFTAP, IGFBP4, IGSF6, IK, IKBKE, IKZF1, IKZF3, IL10RA, IL10RB, IL12B, IL12RB2, IL13RA1, IL15, IL17C, IL17RA, IL1A, IL1B, IL1R2,
IL21R, IL27, IL27RA, IL2RG, IL36R, IL6R, IL6ST, INPP4B, INPP5D, INSL3, IQGAP1, IRAG2, IRAK2, IRF5, IRGC, ITGA5, ITGA9, ITGAL, ITGAM, ITGAX, ITGB5, ITM2B, ITPKB, ITPKC, ITPRIPL2,
IVNS1ABP, JADE3, JAK1, JAK2, JAK3, JDP2, JMJD1C, JUN, JUNB, JUND, KANSL1L, KCNA7, KCNK7, KCNN4, KCP, KCTD12, KDM6B, KDM7A, KLC4, KLF10, KLF2, KLF3, KLF6, KPNA4, LACC1,
LAG3, LAMTOR3, LAPTM5, LASP1, LAT, LBX2, LCN2, LCP1, LCP2, LGALS3BP, LGALS9, LGMN, LIMD2, LIMS1, LITAF, LMNA, LONRF3, LPCAT2, LPIN2, LPL, LPXN, LRRC18, LRRC3, LRRC59, LRRFIP1,
LRRK1, LTB, LTC4S, LY6E, LY86, LYN, M1AP, MAB21L3, MACF1, MAFB, MAFF, MAFK, MALT1, MAN1A1, MAN2B1, MANF, MAP2K3, MAP3K1, MAP3K11, MAP3K14, MAP3K2, MAPK6, MAPKAPK2, MAPKAPK3, MARCKSL1,
MARVELD2, MBNL1, MCEMP1, MCL1, MCOLN2, MEF2A, MEFV, MERTK, MEX3C, MFNG, MFSD12, MGAT4A, MICAL1, MIF4GD, MILR1, MKNK1, MKNK2, MLLT6, MLPH, MLXIPL, MMP10, MMP23B, MMP9, MOB1A, MOB3C,
MPG, MRC2, MSN, MSS51, MTA2, MTCL2, MTDH, MTMR14, MYADM, MYBPC3, MYC, MYD88, MYH9, MYLIP, MYMK, MYO18B, MYO1C, MYO1F, MYO1G, N4BP1, NAB2, NABP1, NAGA, NBEAL2, NCF1,
NCF2, NCF4, NCKAP1L, NDEL1, NEK3, NEK6, NES, NEURL3, NFATC1, NFE2L2, NFKB1, NFKB2, NFKBIA, NFKBIB, NFKBID, NFKBIE, NFKBIZ, NFYA, NHLRC3, NIBAN1, NINJ1, NKG7, NKTR, NLRP1, NLRP3,
NOD2, NOP14, NOTCH1, NOTCH2, NPNT, NR4A1, NRP2, NRROS, NUAK2, NUP98, NUPR1, OAF, ODC1, OGFR, OLFM4, OLFML3, OPHN1, OPN1SW, ORAI1, OSBPL11, OSGIN1, OSM, OTUD1, OTULINL, P2RX1,
P2RX4, P2RX7, P2RY12, P2RY13, P2RY6, P3H2, PACC1, PACSIN2, PAG1, PAK2, PAN3, PARP12, PARP14, PARVG, PATL1, PCF11, PCNA, PCYT1A, PDE3B, PDGFB, PDIA3, PDLIM5, PEAR1, PELI1, PFKFB3,
PFN1, PGD, PHYHD1, PICALM, PIDD1, PIEZO1, PIGV, PIK3AP1, PIK3CB, PIK3CD, PIK3CG, PIK3R5, PIK3R6, PIM1, PLA2G15, PLAGL2, PLAU, PLAUR, PLCB2, PLCB3, PLCG2, PLD4, PLEK, PLEKHO1, PLEKHO2,
PLXDC1, PLXDC2, PLXNB2, PMAIP1, PMP22, PNMA1, PNPLA7, POLDIP3, POR, POU2F2, PPM1N, PPP1R10, PPP1R11, PPP1R15A, PPP1R18, PPP1R3B, PRAG1, PRDM1, PRKAB1, PRKAB2, PRKCD, PRKX, PRMT2IP, PROKR1, PROS1,
PRPF38B, PRPS1L1, PRR33, PRRT1B, PSAP, PSMB8, PSME2, PTAFR, PTBP1, PTBP3, PTGR1, PTGS1, PTPN1, PTPN12, PTPN2, PTPN6, PTPRC, PTPRJ, PTPRO, PUS1, PXN, RAB11FIP5, RAB12, RAB1A, RAB20,
RAB8B, RAC2, RADX, RAP1B, RAPGEF6, RARS1, RASA4, RASAL3, RASGEF1B, RASGRP3, RASSF4, RBBP6, RBBP8, RBM25, RBM3, RBM39, RBMS1, RBPJ, RBPMS, RCAN1, RCBTB2, RCSD1, REL, RELA, REST,
RETSAT, REXO1, RGL1, RGS1, RGS10, RGS2, RHBDF2, RHOA, RHOB, RHOBTB1, RHOH, RILPL2, RIN2, RIN3, RIPK2, RIPK3, RIPOR3, RLIM, RMI1, RNASE10, RNASE4, RNASE6, RNASET2, RNF19B, ROPN1L,
RPL10, RPL10A, RPL3, RPS27A, RPS4X, RPS9, RRAGC, RRBP1, RREB1, RTN4RL1, RTP4, RUNX1, RXRA, S100A8, S100A9, SACK1G, SCIMP, SCPEP1, SDC4, SDCBP, SDS, SELENOP, SELPLG, SEMA4A, SEMA4B,
SEMA4D, SERINC3, SERPINE1, SERPINF1, SF1, SF3B1, SFT2D2, SGPL1, SH2B3, SH3BP2, SH3PXD2A, SH3TC1, SHISA5, SIGLECL1, SIN3A, SIPA1, SIRPA, SKAP2, SKI, SKIL, SLA, SLAMF8, SLC11A1, SLC11A2, SLC15A3,
SLC15A4, SLC16A10, SLC16A3, SLC16A6, SLC1A5, SLC26A1, SLC26A2, SLC29A3, SLC37A2, SLC38A10, SLC38A12, SLC39A11, SLC3A2, SLC40A1, SLC41A3, SLC44A2, SLC4A7, SLC61A1, SLC7A7, SLC7A8, SLCO2B1, SLF2, SMAGP, SMAP2, SMCR8,
SMG1, SMIM3, SMPDL3B, SNX17, SNX5, SOCS3, SOWAHC, SOX15, SPARC, SPATA13, SPI1, SPINT1, SPMIP2, SPMIP6, SPNS3, SPPL2A, SPSB2, SPTY2D1, SQOR, SQSTM1, SRGAP2, SRGN, SRSF2, SRSF3, SRSF5,
SSH2, ST3GAL6, ST8SIA6, STAB1, STARD8, STARD9, STAT3, STAT5A, STAT6, STK10, STK17B, STK26, STK40, STX11, STYXL2, SUB1, SUN2, SWAP70, SYK, SYNGR2, SYTL3, TAB2, TAFA3, TAGAP, TAGLN2,
TANC2, TANK, TAP1, TAPBP, TATDN2, TBC1D1, TBCC, TBXAS1, TCIRG1, TCN2, TCP11, TEC, TEK, TENT5C, TESK1, TET2, TFE3, TGFB1, TGFBR1, TGFBR2, TGM2, THEMIS2, TICAM1, TIFA, TIPE2,
TLN1, TLR1, TLR2, TLR3, TLR4, TLR5, TLR6, TLR7, TLR9, TM6SF1, TMEM119, TMEM132A, TMEM221, TMEM273, TMEM35B, TMEM37, TMEM50A, TMEM52, TMEM86A, TMOD3, TMSB4X, TNF, TNFAIP2, TNFAIP3, TNFAIP8,
TNFRSF12A, TNFRSF17, TNFRSF1B, TNFRSF8, TNFSF13B, TNFSF14, TNFSF18, TNFSF9, TNIP1, TNIP3, TNNI2, TNNI3, TOP1, TOR3A, TP53, TP53RK, TPM3, TPM4, TPST2, TRA2B, TRAF1, TRAF3, TRAF3IP3, TRAF5, TREM2,
TREX1, TRIB1, TRIM15, TRIM25, TRIM27, TRIM47, TRMO, TRPV2, TSC22D3, TSTD1, TTC7A, TTPAL, TUBA1C, TUFT1, TUT7, TWF2, TXNIP, TXNRD1, TYROBP, UAP1L1, UBA7, UBASH3B, UBE2D3, UBE2F, UBE2G2,
UBE2I, UBE2J1, UBN1, UBXN4, UCP2, UGCG, ULBP1, UNC93B1, UPK1B, USP12, USP8, UTF1, UTP3, VAMP8, VASP, VAV1, VIM, VMP1, VPS18, VPS26A, VSIR, WASF2, WDFY4, WDR26, WDR81,
WHRN, WIPF1, WNT10B, WNT11, WSB1, XBP1, XIRP1, YTHDC1, ZBTB2, ZBTB46, ZC3H12A, ZC3H12C, ZC3HAV1, ZFHX3, ZFP36, ZFP36L1, ZMYND15, ZNF221, ZNF263, ZNF385C, ZNF516, ZNF592, ZNF710, ZSWIM4, ZSWIM6,
ZYX
